A549 BMS-265246 10UM 24H
Homo sapiens, Enrichr library Sciplex Drug Perturbation Signatures 2025

Set type: genes differentially expressed after treatment with a drug or compound
Resource: https://jaspar.elixir.no/

Up-regulated or higher (499):
B4GALT4, SLC7A7, NCKAP1, ABHD3, GPATCH4, PIGK, SNRPB, HMGCS1, AARS1, NIPBL, RNF217, TRIO, SMARCA1, IKBIP, ATRX, NEDD4, ANKRD11, TKT, ABTB3, ANKRD26, CPEB4, STX6, KIF3B, EGFR, APLP2,
TM4SF18, ATP5F1E, MPRIP, RPS11, RDH10, GNPDA1, PIGN, ZNF207, RFX3, NETO2, CD81, ITGB4, PYGB, ERMP1, CUTA, ZFR, DNASE2, PRSS3, KPNB1, UTRN, TMBIM6, METTL15, SLC31A1, CHMP2B, HSP90B1,
SEL1L, CXXC1, TMOD3, IRF2BP2, SEPTIN6, RBM41, RPS3, DNAJA1, TMEM165, IGSF11, CLSTN1, UBAP1, ERC2, CALM1, SLIT3, GCNT3, ACTN1, ATP1B1, HSP90AB1, PERP, EXOC6B, SPCS1, TRAM1, GCLM, CDK6,
PECR, PRSS23, DNM1, ZNF638, CAMK2N1, MYO10, TGIF1, MLEC, SERBP1, IGFBP6, SLC20A1, CD38, CCDC57, EPHX1, SOCS5, PLOD2, POLR1A, CATSPER2, RNASEH1, BCAP31, CALR, ADCY9, PDZD8, COPB2, ZBTB38,
B4GALT5, CHORDC1, SMARCC2, EMC10, MAP4K3, BRI3BP, EMC3, ITGAV, HSPD1, DCBLD1, DNAH14, LRBA, KRT4, TMEM144, IFFO2, RPL32, DYM, CD63, NPEPPS, CCT3, GTF2F2, MGLL, PABPC1, DHX9, RPL30,
PA2G4, CPLANE1, UBE2Q2, CLU, CAPN2, YWHAB, INPP4B, HSPH1, MYLK, SELENOS, THRAP3, CENPF, MMAB, LDLR, ITFG2, ECE1, TM4SF1, SYNJ2, AKR1B1, COG7, CDC42BPB, HSPA4, ALDH1A1, PTPN12, SSR3,
HUWE1, SETBP1, RPS23, ARTN, MYO18A, PRKCA, ARL4C, PDGFD, MSI2, TBC1D5, UBL4A, RPL18, RPL10A, MBD4, MTDH, CLMN, HSPA5, KLHL24, DNAJC5, MRPL24, TPR, REST, SCARA3, GLS2, GOLGB1,
NUCB1, SFXN1, RNF145, ACLY, LMF2, TASOR2, SPTBN1, ADAM9, CUL2, CEACAM6, DCAF7, ASPM, PDE4B, CCNY, CHD3, KRT81, USO1, UBAC2, PFN1, NRP2, GPS1, HSD17B12, RPL7A, GPR107, OLA1,
CP, PCYOX1, TGOLN2, TOP2A, TSPAN4, ABHD12, WWC3, TPI1, STRBP, PCNX2, RPS19, LGALS3BP, RPL13A, NAV3, PON3, PPM1B, P3H4, PLOD1, SYNE2, STRA6, SFRP1, UACA, RPL37A, ENO1, ANXA1,
ATP9B, GALNT1, ACTN4, AREG, ACYP2, ILF3, NFAT5, TPD52L1, TAX1BP1, AKR1C2, CDK1, EMC4, HOMER2, CALD1, RPS6, RPL19, PTPRJ, OSGIN2, KRT8, PTPN11, TACR1, GOLGA2, RORA, GOLGA4, HIVEP1,
CCT7, TNFSF15, SMAD2, DIAPH1, UEVLD, CYB5B, CAP1, FAT1, SLC35F3, ALDH1B1, ASCC1, FLNA, CPT1A, RHOBTB3, LRRFIP1, PDCD5, ITGB1, ATRAID, AGO3, SLC2A6, NAA25, RPS15, UTP20, MORC4, GGPS1,
DIDO1, PTPRK, AFG2A, DOCK10, RPS7, MTIF2, NAMPT, SLC30A5, KLHL5, LZIC, RPS20, U2SURP, RHBDD2, KTN1, RPL26, APP, CSDE1, NRIP1, PDIA3, ZC3H13, EEA1, IBTK, S100A6, VPS13C, NIPA1,
MACF1, DST, EPB41L1, BCAR3, ICE2, PLXNB2, WDR35, SLC15A4, UBASH3B, WDR45, RPS4X, RPL29, LRPPRC, NCOA7, RBM15, TNFRSF1A, ST3GAL5, DYNC2H1, PIK3C2A, KDELR1, TMEM245, CALU, TUFM, ELF3, RPS21,
VKORC1, CMBL, SYT1, RPL27A, BORCS5, RPS5, THSD7A, RCN1, RPS29, CST3, SNAPC1, VCAN, TMCC1, ABLIM1, RSPO3, PAPSS1, WNT7B, PRKDC, APTX, PALS2, MAP1B, ITPRIPL2, CLIP4, EEIG1, CANX,
PBX1, CNDP2, MON2, BSG, ARHGAP5, BLTP2, DHX15, PKM, ASAH1, RTN3, TARS1, CNNM1, RPL35A, S100A4, TMTC3, SLCO3A1, COASY, RPAP2, RPL12, PCBP2, GOT2, XRCC5, TFPI, GRIN2B, TMEM106B,
ABL2, ABCC1, GRB10, ITM2B, VCL, PLSCR1, RPLP1, PMEPA1, ITGA2, SNTB2, HACD3, ZFP36L1, PRPF40A, HIF1A, PMM2, KRCC1, PLXND1, CA12, UQCRC1, KRT18, BRCA1, SUZ12, PGRMC2, TMED4, SUMF2,
SAMD12, GDI2, WWTR1, TSEN2, LHFPL2, RPS27A, AMIGO2, RPLP2, RPLP0, COX8A, PHF14, ATG10, NCOR2, ACACA, MYOF, RPL5, RAB29, BMP4, UBA2, TGFBI, PLCH1, CDC50A, ALCAM, PDS5A, BHLHE40,
XYLB, MAP7, TBC1D4, LOXL2, DCBLD2, JAK1, CYP2S1, GALNT18, YIF1A, SMAD3, ZBTB1, MGAT5, GFOD1, RAB3B, IGFBP4, SCD, CCND3, WAC, THOC2, CHLSN, AKR1C1, ANTXR1, KCNMA1, MUSK, CCNI,
SRRM2, SMG5, ECT2, TASP1, FLII, RTN4RL2, ASAP1, NTRK3, PRRC2B, RPS16, SERPINA2, ACD, FGD6, ITPR2, PDIA6, HERC1, PCDH9, ALDH3A2, FGFR1, EIF4G1, TANGO6, TMEM184C, CCDC80, MYEOV, CAVIN1,
PDIA4, CUEDC1, ABCC4, RBBP6, GTF2F1, RTN4, MORC2, MKLN1, WNK1, NRCAM, PRRC2C, KMT2A, PSMD3, PON2, LPP, MRTO4, KPNA6, TMEM97, MYADM, GAPVD1, ITGB5, ARHGAP18, LRCH3, PLEC

Down-regulated or lower (499):
EPC1, RIC8B, RAP1B, MAML3, ASPH, AP2B1, RPS6KA3, SHLD1, NFIA, PBX3, PSMB5, TOMM40, C1RL, GCLC, MAP3K14, TCF25, LARP4, OSBPL3, SPAG1, FIGN, GAPDH, RNF213, HIP1, ARF4, TUBGCP5,
DGKH, FOXO1, ARID1A, PHKB, CFDP1, NRP1, TUBB, PTCD3, KMT2C, ARHGAP21, KIF21A, YWHAE, FANCA, KEAP1, GPRC5A, THSD4, FOXP1, CYP24A1, RPL28, MICAL3, TMEM117, ASCC2, PRKCSH, CLIP1, EIF4G3,
CATSPERB, MLXIP, GPCPD1, LCOR, BAZ2B, BTAF1, OGDH, ACSL3, OPHN1, ITCH, ST6GAL2, BCAS3, RAB1A, LITAF, USP34, BABAM2, STRN3, FAM107B, MASTL, SQSTM1, ATXN7L1, SIK3, PTPRG, ZNF281, LMNA,
DLG5, CDH17, PTP4A1, NOSTRIN, IST1, KIF1B, EML4, NUMB, GBE1, WDR7, ANP32A, BTBD1, CTBP2, SYNRG, PPP6R2, TBC1D22A, BICRAL, UBTF, MTOR, NPAS2, GSE1, SRSF10, SPATS2, UNK, KLHDC10,
TM4SF20, BCR, PRICKLE2, EIF3K, SMCHD1, NR3C1, SLC7A11, FBXO17, NOP58, KNOP1, GTF2I, CUX1, UGDH, GRB2, KANK1, GRAMD1A, TUBA1B, CRTC1, GSPT1, EBF1, KIFC3, TRAPPC9, TBL1XR1, AMBRA1, CCDC88A,
PPP1R9A, OSBPL10, CACNB2, TXNRD1, SEPTIN9, IGF1R, SLF2, GLYR1, CENPK, TP53, HLCS, VMP1, USP32, DCAKD, WDR44, ABCC2, KIAA0319, SH3D19, CLDN2, DPYD, NBEA, MYO1D, PCSK6, DERA, GOLM2,
FBH1, LSM14A, GPRIN3, HNRNPA2B1, TBC1D8, GLIS3, PRPF3, VIM, ANXA2, HELZ, DOCK9, FZR1, COL4A4, PDE3A, LAMB1, SIN3A, AFAP1, SLC39A11, SPICE1, ZFAND3, HGD, HGSNAT, APBB2, CYSTM1, CDC27,
CNOT9, AXL, HDLBP, NIPSNAP2, LIMS1, TTC28, TAOK3, WWP1, EPB41L2, GSR, G3BP2, PDE8A, CNKSR3, FUT8, NKTR, MUC5B, MCU, SGMS1, UBE3C, EVA1C, KAT6B, MPG, SHANK2, PRIM2, AGO2,
COP1, FBXL17, MEIS2, CENPP, TAF1, RAPGEF1, PDE10A, ARHGEF3, DENND5B, TACC2, ARID2, ANKH, PICALM, RHPN2, TRA2A, HSPA9, GNAQ, CNPY2, ZNF609, ELL2, MAGI3, SIPA1L3, PLD3, BAIAP2L1, AKAP13,
SLC22A3, KIAA0319L, GALNT15, DNM2, PEAK1, PBRM1, HIBADH, SCMH1, NPLOC4, PTPRA, ACBD3, PARP4, KYNU, CACNA1D, NHSL1, TTC3, FBXO32, PER2, SLC25A43, LGR4, RBM39, SYAP1, DIAPH2, ERRFI1, BASP1,
CPPED1, TOM1L1, ATAD2B, LPGAT1, OSGEP, ST3GAL3, MED13L, CEP170, MBD5, DENND4C, PPP2R2A, FBXW4, PLEKHH2, ITM2C, LARGE1, RBFOX3, MAP3K2, WDR26, ZFAND6, LASP1, PPP4R1, PLEKHM1, DENND4A, PHF20L1, MBTPS2,
CDC42BPA, PTPRM, SRGAP1, DLGAP4, XIAP, UBE2G1, PARD3, PAFAH1B1, ABL1, GPX2, JMJD1C, FAM222B, SETD5, ELMO1, SFXN5, RNASE1, PHACTR4, KAT6A, SPIDR, SVIL, SPG11, PTGES3, SEC11A, NCALD, SHTN1,
SLC12A2, RBFOX2, UBE2E2, ATAD2, BMPR1B, NBEAL1, LPAR1, PLCB4, NUFIP2, PDE1C, MEGF9, EIF2AK2, NRG1, EPB41L5, LLGL2, UCK2, YWHAZ, UNC13B, FBXL20, DGKD, ATP6V0A1, FAF1, MAP3K20, MED13, ZNRF3,
TRPC4AP, SMURF1, LSM12, PTGR1, PM20D1, COBL, RAPH1, AKR1B10, MYO1E, ARID1B, CYFIP1, DOCK5, OPA3, CPLX2, TNPO1, KIF13A, BIRC6, SCN8A, PDE7A, KANSL1, HIPK3, ACTG1, FBXO11, RPRD2, TANC1,
RACK1, AHNAK, SPRED1, MYO9A, ABCC3, S100A11, ZNF518A, RABGAP1L, RHOBTB1, PDE4D, PHF21A, COL4A3, KIF13B, KIF18B, WWC1, ARIH1, WWOX, TBX18, WDR33, SEC31A, CHD7, TANC2, MTUS1, BICD1, KLF3,
FOXK2, VPS13B, CSGALNACT1, PCNX1, BICC1, FTL, MIDEAS, ENOSF1, RPRD1A, ZMYND8, TCF12, ABI2, TBK1, ZZEF1, UBE2D2, PACSIN2, POLA1, N4BP2, MDM2, CLASP1, PPP6R3, ATP5F1B, LRIF1, MLLT3, HECTD4,
AGFG1, SPINT2, ARHGEF28, RERE, ATOSA, PRKCE, ARMH3, MPDU1, AOPEP, B4GALT1, MAP2K1, PTK2, FOSL1, THRB, NSRP1, AGR2, CLIP2, FAM168A, ODF2, ZMYM2, UBR5, NUP160, EPG5, AKAP12, ZZZ3,
ZBTB20, MUC5AC, PIP4K2A, ZFHX3, SLMAP, CNOT10, CCDC91, CAMK1D, USP36, GGNBP2, CACNA2D1, PAPSS2, CUL3, ZSWIM6, NEK7, PTBP3, PIAS1, ALDH3A1, NCAPD2, R3HDM2, NFX1, PUM1, METTL16, FOXJ3, NRDC,
SRBD1, BCL2L1, SSH2, SNAP25, SBF2, PLD5, PAPPA, ARL15, NECTIN2, SLC23A1, TRIM37, RRBP1, ERBB3, SUPT6H, NCOA2, C5, ATXN1, TET3, EXT1, DNA2, DHDDS, ANKRD33B, SMYD3, ABHD2, TPM4,
EGLN1, ARHGAP35, SRSF4, PSMA4, MSRB3, HM13, SMURF2, PUM2, RBPMS, KIF11, RBM6, CDCA5, PAN3, PACS1, ARHGAP26, CHD9, LARP1, ATE1, FANCC, PLEKHA6, CPNE8, FGA, ANK3, EXOC6
